Bosentan (hydrate)_C-33 A
Homo sapiens, Harmonizome dataset Tahoe Therapeutics Tahoe 100M Perturbation Atlas

Bosentan (hydrate) perturbation in C-33 A cell line (Tahoe Therapeutics)

Set type: drug perturbation
Association: gene-drug perturbation associations by differential expression of gene following drug perturbation
Measurement: gene expression by RNA-seq

Increased expression (100):
CTNNA2, TENM3, IMMP2L, NPM1, ERBB4, DST, NPAS3, RAD51B, TTC28, HSP90AB1, ZFAND3, STAT1, RPL23, CTNNA3, RABGAP1L, EEF1A1, RPL4, DHX15, BNIP3, ARB2A, RCC1, PARD3, EXOC6B, NFIA, USP9X,
ZC3H12B, MACF1, PHF3, SMYD3, CTNNA1, HNRNPK, EXOC4, PTK2, ATG10, PRELID2, HNRNPH1, CTNNB1, CADM2, ETNK1, HSPA8, LRRTM4, GRID2, ENO1, KIAA1958, SMAD2, QKI, MDM2, NR6A1, EIF3A, TPT1,
MIMS1, CASK, STT3B, CCNY, MED13L, HNRNPR, SEMA3C, KIAA1328, NALF1, RPL3, BTAF1, RPL17-C18orf32, DIAPH3, RPL14, ANKRD36, BCKDHB, KAT6A, FER, BZW1, LCOR, RPL26, RACK1, CAND1, ASPH, RPL18,
CAPRIN1, ZNF407, RPL21, CD164, SMARCA5, TAS2R14, ARID1B, TOP2B, MEF2A, TBL1XR1, EIF4G2, PPP2R5E, CAPZA2, SFPQ, LGALS12, ELAPOR2, LBR, LRRC8D, UBE2V1, HIVEP2, PANK3, ACTR3, PEAK1, CCDC146, WAC

Decreased expression (100):
GAPDH, PABPC1, HSP90B1, COL5A2, ACTG1, ERO1A, UBR5, RBPJ, P4HB, TAF1D, NR4A3, P4HA1, GNAS, ZNF638, TTC3, SEMA3D, SLC2A3, HSP90AA1, ZFP36L1, CABIN1, ADGRG6, HMGA1, PRICKLE1, ASH1L, KPNB1,
VDAC1, APBB2, ALDH7A1, PCBP2, PFKFB4, BRD4, CITED2, SMARCC1, CCDC88A, PFN1, SYAP1, MLLT10, RERE, BRWD1, PPFIA1, CDH18, NOP58, SEC31A, EGR1, BACH2, RPLP1, SREBF2, RBM25, EEF2, BRD2,
POLR2A, KDM2A, PIK3C2A, CELF2, KHDRBS1, ARID4B, RPL11, ZCCHC7, HMGB1, IGF2BP3, GYS1, RPS6, UBE3C, SOX4, LATS2, PRKRIP1, RFX7, NCOR1, FUS, SETD5, WDR45B, EIF4A1, GNPDA1, PCNX4, FBL,
RNMT, SLC6A6, PHACTR4, FAM162A, HIP1, TAF15, RPL8, GNB1, HELZ, ATRN, DDX46, PDE7A, PHIP, RAP1B, MAPT, RSRC2, RPL28, ALKBH5, RABGEF1, SOX5, RAB7A, ARIH1, DEK, HSPA9, FOXO3
